Set: LJP006 SKBR3 24H-QL-XII-47-10
Species: Homo sapiens
Database: Enrichr library LINCS L1000 Chem Pert
Set type: genes differentially expressed after treatment with a drug or compound
Resource: https://clue.io/

Up-regulated or higher (191):
ADM, AHCTF1, ALDOC, ANKMY2, APPBP2, ATF3, ATP6V1D, AXL, BAG3, BCAS2, BDH2, BEX1, BIN1, BIRC3, CACYBP, CCN1, CCNL1, CCR7, CD163, CD24, CDC5L, CDK7, CDKN1A, CDKN1C, CEMIP2,
CFP, CHI3L1, CHIC2, CHORDC1, CKS2, CLK4, COL9A3, COPS2, CRYAB, CSRP2, CYLD, DDIT3, DDIT4, DNAJA1, DNAJB1, DUSP1, DUSP2, DUSP5, EED, EGR1, EGR3, EMP3, ENPP2, F2RL1, FASTKD5,
FOSL1, FXR1, GADD45A, GADD45B, GEM, GOLGA4, GPR137B, GTF2B, H1-2, H2AC6, H2BC12, H2BC12L, H2BC5, H2BC8, HMOX1, HPS5, HRH1, HSPA1A, HSPA6, HSPH1, ID2, IER3, IER5, IFITM1, IFITM2,
IFITM3, IGFBP4, INTS6, ISG15, JADE2, JMJD6, JUNB, KDM5A, KDM5B, KHDC4, KIF14, KLHL24, LAMC2, LGALS8, LIF, LOC100499177, LOC100505650, MAFF, MAGEA4, MAP1LC3B, MAP3K14, MEA1, MICB, MIR22HG, MSX1,
MTF2, MXI1, N4BP2L2, NEAT1, NEU1, NFAT5, NFKB2, NKTR, NME7, NQO2, NR4A1, NR4A3, NRIP3, NSA2, NUDT9, NXF1, ODR4, OSER1, PARP2, PDZK1, PELI1, PER1, PFKFB3, PGGHG, PHF1,
PHLDA1, PHLDA2, PMAIP1, PPP1R15A, PPWD1, PRAME, PRP4K, PRPF4, PRRC2C, PTBP2, RAB13, RAE1, RBM34, RELB, RGS2, RIOK3, RNMT, RRAGD, RSRC2, SDC4, SECISBP2L, SERPINA1, SLC1A1, SLC2A3, SNHG32,
SNX11, SOCS3, SOX9, SPAG9, SRGN, SRSF11, SRSF7, SST, SUCO, TAF1D, TCEAL9, TERF2IP, TEX10, TFPI, TIMP1, TIPARP, TNFAIP3, TNIP1, TOMM34, TOP1, TP53BP1, TPBG, TRA2A, TRA2B, TRIM38,
TSPYL2, TUFT1, TXNL4B, UBE2B, UBXN7, UFM1, UPF3B, VIM, VNN1, WSB1, XIST, YTHDC1, ZBTB43, ZFC3H1, ZFP36, ZNF292

Down-regulated or lower (167):
CRK, FBLN1, STOM, IGKV3-20, TRIB2, AGR2, VIPR1, AHNAK, NRN1, GARRE1, FAT1, LMO2, ICMT, LYPLA1, CSPG5, IARS2, IGHM, SDC1, GPD1L, NME3, RECK, ABCD3, IGFBP5, S100A9, ARHGEF3,
KAZN, NUP210, PTN, AKR1B10, SLC5A6, ECI1, OPN3, CSGALNACT1, EFEMP1, AKAP1, ATP1B1, CDK2AP1, MICAL2, MCM4, GTF3C2, JPT2, GAS1, KANK1, GPM6B, XBP1, TFDP1, EIF1AY, NRCAM, PCNA, TMT1A,
TYMS, FGFR3, ADCY9, KIAA0930, TLE1, TXNRD1, LGALS3BP, ST6GAL1, SLC25A13, GLUL, PON2, MSMB, MSL1, CSTA, SULF1, NHERF1, NDRG2, AKR1C1, KRT4, IGKV1-5, MAP1B, GREM1, ALDH1A3, POU2AF1, C2CD2,
CPE, TGFB3, PSCA, CCNA2, MYCBP, NR2F6, DAG1, GALNT7, ZMIZ1, AKR1B1, PAK4, LDLRAP1, PRKCD, USP6NL, GALNT12, PIK3C2B, SUCLG2, SEL1L3, IGLJ3, FXYD3, FAM120A, TSPAN7, RRM2, NOTCH3, JCHAIN,
EPS8, IDH1, YBX3, ACTA2, DKK3, GNPTAB, TM4SF1, CCND1, CANT1, KRT7, PEG10, S100A7, MYH11, DENND2D, IGKV4-1, ACAT1, TMF1, HSD17B2, SPTSSA, CXCL12, DHCR24, VSNL1, ADO, IGLV3-19, SACM1L,
SEPHS1, RAB31, CA12, SDC2, IGLL3P, AKR1C2, ADIRF, ADAMTS5, HERPUD1, EPAS1, DDX3Y, TRD, UBE3C, PGRMC2, S100A8, CLMN, VTCN1, SLC7A1, KRT15, RARRES1, SRPX, PPP3CA, ADAM10, ELOVL6, WSCD1,
COMT, RPS4Y1, CDKN1B, KDM5D, KYNU, EMP2, HEY1, CEACAM6, GSE1, CAMK2N1, NFIB, ERMP1, IFRD2, IGHD, TMEM223, ATP2A3, IGKC
